Organism: Homo sapiens
Source: Enrichr library LINCS L1000 Chem Pert
Set type: genes differentially expressed after treatment with a drug or compound
Resource: https://clue.io/

Up-regulated or higher (28):
- ABHD4 (abhydrolase domain containing 4, N-acyl phospholipase B)
- ADCY9 (adenylate cyclase 9)
- AKR1A1 (aldo-keto reductase family 1 member A1)
- AURKA (aurora kinase A)
- CASP1 (caspase 1)
- CDC16 (cell division cycle 16)
- CEBPZ (CCAAT enhancer binding protein zeta)
- CYP1A2 (cytochrome P450 family 1 subfamily A member 2)
- ERG28 (ergosterol biosynthesis 28 homolog)
- FOXO3 (forkhead box O3)
- HSPG2 (heparan sulfate proteoglycan 2)
- HTR5A (5-hydroxytryptamine receptor 5A)
- IQSEC3 (IQ motif and Sec7 domain ArfGEF 3)
- LMX1B (LIM homeobox transcription factor 1 beta)
- MISP (mitotic spindle positioning)
- NENF (neudesin neurotrophic factor)
- NR0B1 (nuclear receptor subfamily 0 group B member 1)
- NR0B2 (nuclear receptor subfamily 0 group B member 2)
- PDE4DIP (phosphodiesterase 4D interacting protein)
- PLPP3 (phospholipid phosphatase 3)
- PPFIBP2 (PPFIB scaffold protein 2)
- PPIA (peptidylprolyl isomerase A)
- REEP4 (receptor accessory protein 4)
- RPAP1 (RNA polymerase II associated protein 1)
- SMC3 (structural maintenance of chromosomes 3)
- STK38 (serine/threonine kinase 38)
- TAPBPL (TAP binding protein like)
- TCF12 (transcription factor 12)

Down-regulated or lower (51):
- MAPKAPK5 (MAPK activated protein kinase 5)
- KNG1 (kininogen 1)
- ALDH4A1 (aldehyde dehydrogenase 4 family member A1)
- AMPD2 (adenosine monophosphate deaminase 2)
- DENR (density regulated re-initiation and release factor)
- CLPP (caseinolytic mitochondrial matrix peptidase proteolytic subunit)
- CACNG5 (calcium voltage-gated channel auxiliary subunit gamma 5)
- ZSCAN2 (zinc finger and SCAN domain containing 2)
- SEC61A2 (SEC61 translocon subunit alpha 2)
- EIF4B (eukaryotic translation initiation factor 4B)
- CALM1 (calmodulin 1)
- IKBKB (inhibitor of nuclear factor kappa B kinase subunit beta)
- ZSCAN5A (zinc finger and SCAN domain containing 5A)
- HHEX (hematopoietically expressed homeobox)
- AKT1 (AKT serine/threonine kinase 1)
- ZNHIT3 (zinc finger HIT-type containing 3)
- IKBKE (inhibitor of nuclear factor kappa B kinase subunit epsilon)
- ENPP1 (ectonucleotide pyrophosphatase/phosphodiesterase 1)
- SHB (SH2 domain containing adaptor protein B)
- CCL18 (C-C motif chemokine ligand 18)
- ZNF79 (zinc finger protein 79)
- HADHA (hydroxyacyl-CoA dehydrogenase trifunctional multienzyme complex subunit alpha)
- PSMC6 (proteasome 26S subunit, ATPase 6)
- CDC42 (cell division cycle 42)
- AP3D1 (adaptor related protein complex 3 subunit delta 1)
- PRB1 (proline rich protein BstNI subfamily 1)
- COX7B (cytochrome c oxidase subunit 7B)
- ABCA5 (ATP binding cassette subfamily A member 5)
- COL8A1 (collagen type VIII alpha 1 chain)
- DNTTIP2 (deoxynucleotidyltransferase terminal interacting protein 2)
- CDC14B (cell division cycle 14B)
- DHRS2 (dehydrogenase/reductase 2)
- ZNF787 (zinc finger protein 787)
- TBXA2R (thromboxane A2 receptor)
- SGCB (sarcoglycan beta)
- ARID1A (AT-rich interaction domain 1A)
- HLA-DOA (major histocompatibility complex, class II, DO alpha)
- CD7 (CD7 molecule)
- EFCAB11 (EF-hand calcium binding domain 11)
- APEH (acylaminoacyl-peptide hydrolase)
- HCG4B (HLA complex group 4B)
- ALAS1 (5'-aminolevulinate synthase 1)
- FAM163A (family with sequence similarity 163 member A)
- CIB2 (calcium and integrin binding family member 2)
- ZNHIT2 (zinc finger HIT-type containing 2)
- ABCA6 (ATP binding cassette subfamily A member 6)
- ZNF783 (zinc finger protein 783)
- C1orf56 (chromosome 1 open reading frame 56)
- ZNHIT6 (zinc finger HIT-type containing 6)
- ZSCAN18 (zinc finger and SCAN domain containing 18)
- EPAS1 (endothelial PAS domain protein 1)

Gene set: CPC018 SKB 24H-nobiletin-10.0
